BC-43-JW95_0.01uM
Homo sapiens, Harmonizome dataset NIBR DRUG-seq U2OS MoA Box Gene Expression Profiles

Dose=0.01uM, Phenylalanine (Novartis, 6140)

Link: https://pubchem.ncbi.nlm.nih.gov/compound/6140
Set type: drug perturbation
Association: gene-drug perturbation associations by differential expression of gene following drug perturbation
Measurement: gene expression by RNA-seq

Increased expression (51):
- PFN1 (profilin 1)
- PPDPF (pancreatic progenitor cell differentiation and proliferation factor)
- GAPDH (glyceraldehyde-3-phosphate dehydrogenase)
- RHOG (ras homolog family member G)
- GRINA (glutamate ionotropic receptor NMDA type subunit associated protein 1)
- CDC20 (cell division cycle 20)
- TUBB (tubulin beta class I)
- PKIG (cAMP-dependent protein kinase inhibitor gamma)
- COPZ1 (coat protein complex I subunit zeta 1)
- MAPK12 (mitogen-activated protein kinase 12)
- PEF1 (penta-EF-hand domain containing 1)
- TRAPPC1 (trafficking protein particle complex subunit 1)
- TBCB (tubulin folding cofactor B)
- ADRM1 (ADRM1 26S proteasome ubiquitin receptor)
- PGP (phosphoglycolate phosphatase)
- PTPRA (protein tyrosine phosphatase receptor type A)
- KEAP1 (kelch like ECH associated protein 1)
- TRIM56 (tripartite motif containing 56)
- TINAGL1 (tubulointerstitial nephritis antigen like 1)
- GNA12 (G protein subunit alpha 12)
- MLF2 (myeloid leukemia factor 2)
- RPS15 (ribosomal protein S15)
- VPS28 (VPS28 subunit of ESCRT-I)
- LGALS3BP (galectin 3 binding protein)
- LMNA (lamin A/C)
- TRIOBP (TRIO and F-actin binding protein)
- UCK2 (uridine-cytidine kinase 2)
- BCL2L2-PABPN1 (BCL2L2-PABPN1 readthrough)
- SRMS (src-related kinase lacking C-terminal regulatory tyrosine and N-terminal myristylation sites)
- NAT14 (N-acetyltransferase 14 (putative))
- GPC1 (glypican 1)
- CLTB (clathrin light chain B)
- M6PR (mannose-6-phosphate receptor, cation dependent)
- SH3BGRL3 (SH3 domain binding glutamate rich protein like 3)
- ZKSCAN1 (zinc finger with KRAB and SCAN domains 1)
- IDH3G (isocitrate dehydrogenase (NAD(+)) 3 non-catalytic subunit gamma)
- TNNI3 (troponin I3, cardiac type)
- KCNN4 (potassium calcium-activated channel subfamily N member 4)
- VAMP5 (vesicle associated membrane protein 5)
- POLR2I (RNA polymerase II subunit I)
- TMEM238 (transmembrane protein 238)
- YIPF3 (Yip1 domain family member 3)
- NSMCE1 (NSE1 component of SMC5/6 complex)
- EDEM2 (ER degradation enhancing alpha-mannosidase like protein 2)
- PRKCG (protein kinase C gamma)
- AURKB (aurora kinase B)
- SNRPB (small nuclear ribonucleoprotein polypeptides B and B1)
- SPTBN2 (spectrin beta, non-erythrocytic 2)
- STX10 (syntaxin 10)
- EIF5AL1 (eukaryotic translation initiation factor 5A like 1)
- CNN2 (calponin 2)

Decreased expression (95):
RPS17, RPS12, PSMB1, RPL27A, RPL11, SAC3D1, NME1-NME2, CDKN3, RPL13A, HSPD1, PYURF, MRFAP1, MRPL20, HINT1, EIF2D, JPT1, DCP2, ANAPC11, RPS23, RPS16, RSL24D1, PSMG3, MED28, RPL10A, TGFBI,
LRRC37B, RPL34, CWC15, RPL12, RPLP1, EIF3D, RMP64, PRDX1, NDUFB2, NUDT11, MCUR1, RPS27A, RPL9, RPS4X, RPL35, MRPL10, RPL27, LAMTOR5, MICAL3, SPAG4, NCF2, RPL32, MRPL57, COX7C, NDUFAF8,
TANC2, TPT1, TIMM8B, COX7A2, CHCHD2, PSMB4, ERP29, BRF2, GNAS, SLC35A5, CCT5, SLC25A5, RAI1, UBXN2B, SRSF2, RPL5, AGPAT4, SLU7, COPB1, LDHB, BOLA3, UQCC2, TRPT1, CNN3, CLTC,
RBP1, PFKP, EDIL3, ATP6V1H, RPLP0, MRPL15, RPS21, EIF3L, RPL30, MCC, EMC6, RPL8, ZBED5, ELP2, RPS8, CISD3, TOMM7, RAN, VASN, CCDC88B
